# Acrolein

Organism: Homo sapiens
Source: Enrichr library LINCS L1000 Chem Pert Consensus Sigs
Set type: genes differentially expressed after treatment with a drug or compound
Resource: https://maayanlab.cloud/sigcom-lincs/#/Download

Up-regulated or higher (247):
AADAC, ACAA1, ACAD8, ADAM9, ADAT1, ADGRG6, ADIRF, AHR, ALOX15B, ALOX5, AMIGO2, ANKS1A, ANXA3, AOPEP, AP1G1, AREG, ARHGAP19, ARHGAP29, ARHGAP32, ARHGEF12, ARMCX6, ATF3, ATF5, ATP10B, AUTS2,
BAMBI, BANK1, BATF, BCL7A, BICC1, BIRC3, BLM, BLNK, BRCA1, BRD8, BSCL2, BTG3, C2CD2, C7, CANT1, CASP2, CASP7, CCL18, CCL21, CCN1, CCNF, CD40, CD48, CDC25B, CDKN1B,
CEACAM6, CEP55, CHI3L1, CHIT1, CHST15, CIAO2B, CIAPIN1, CKS1B, CLEC5A, CLIC5, CLINT1, COL10A1, COL4A3, COL5A2, COL6A3, CRHBP, CRP, CRYBG1, CST6, CXCL12, CXCL13, CYP4B1, DCT, DCTN3, DDX10,
DDX3Y, DDX42, DEFB1, DHRS1, DIPK1A, DKK1, DNAJA3, DNASE1L3, DNMBP, E2F2, ECM1, EFCAB11, EFNB2, EIF1AY, ELF3, EMP2, EPB41L4B, EREG, ERLIN1, F2RL1, FAM111A, FASTKD4, FCGR3B, FDX1, FEN1,
FGFR2, FMO2, FRMD4A, FSTL1, FUCA1, G0S2, GABRE, GALC, GAS7, GLA, GMPR, GNE, GNG12, GOLM1, GPRC5A, GRAMD1C, GSTT2, GSTZ1, GULP1, HERPUD1, HEXB, HOXB7, HOXC6, HPGD, IGF2BP3,
IGSF3, IKBKE, IL17RB, IL18, IL1RN, IL7R, INPP4B, IVL, JCHAIN, KAZN, KDM5D, KIF20A, KLK10, KLK11, KLK7, KRT19, KRT8, LCMT1, LGALS3, MAGEA3, MAGEA6, MAL, MALL, MAMLD1, MAPT,
MARCO, MCM10, MEIS2, MGMT, MMP12, MMP9, MORC4, MT1E, MT1F, NCAPD3, NEBL, NLRP2, NRP1, NUP85, NUTF2, NXN, OPN3, ORC6, OSGEP, OXTR, PACSIN2, PALB2, PAPSS2, PARP2, PCDH9,
PCNA, PDE4DIP, PDGFRA, PDXDC1, PHKG2, PLAAT3, PLEKHM1, PLXNC1, PMEL, PNISR, POLE3, PPARG, PPIF, PPP1R3C, PRPF4, PRRG1, PSD3, PTOV1, PTPN3, PXMP4, RAB20, RAB25, RBM47, RGS1, RIOX2,
RPP38, RPS4Y1, RRAGD, SAFB2, SCEL, SCGB1D2, SDHD, SFTPA2, SFTPC, SHCBP1, SLBP, SLC12A2, SLC1A1, SLC31A2, SLC35F2, SLN, SNRPB, SNX5, SNX7, SOAT1, SRGN, SRPX, STAB1, STC2, TACSTD2,
TAF1D, TAGLN, TBP, TCF7L2, TDP1, TFF3, TIAM1, TIMM9, TK1, TREM1, TWNK, TYRP1, USP13, VDAC1, VSIG4, VTCN1, WLS, WWC1, ZBTB18, ZBTB20, ZNF211, ZNF586

Down-regulated or lower (249):
ABHD14A, ABLIM1, ACOX2, ACTC1, ADAM28, ADAMTS5, ADD2, ADGRE5, AGR2, AGT, AHNAK2, AKR1C3, ALDH1A1, ANOS1, AOX1, AP1S2, AQP1, AQP3, ARG2, ARHGEF3, ASPSCR1, BACE2, BAG2, BASP1, BCAP29,
BEX1, BHMT2, C1RL, CACNA1A, CACNA2D2, CBLB, CD36, CD93, CDH2, CDH3, CEMIP, CFB, CGREF1, CHGB, CHMP3, CHN2, CHST2, CKB, CLCA2, CLEC2B, CLGN, COG5, COL18A1, COL9A3, COPS7A,
COXFA4L2, CRYAB, CSK, CSNK1A1, CSNK1E, CSPG5, CST3, CTSZ, CUX2, CX3CR1, CYB5A, DACH1, DCLK1, DEFA5, DENND1B, DHRS3, DKK4, DLD, DUSP4, DUT, DYNC1I1, EIF5, EMX2, ENO2, EOGT,
FABP4, FABP7, FADS2, FAM117A, FKBP1B, FZD10, FZD5, GABARAPL1, GALNT14, GBE1, GCHFR, GDPD5, GOLGA8A, GOLGA8H, GPATCH8, GPC3, GPER1, GSTA4, GSTT1, HDAC9, HERC6, HMGCS1, HPN, HSPA2, HSPA8,
ID4, IFITM1, IFITM3, IFRD2, IGFBP2, IMPA2, INA, ISG20, ITGA6, ITGB1BP1, JMJD1C, KBTBD11, KCMF1, KCNK3, KDM3A, KPNB1, LAMA4, LGR5, LMO2, LOX, LPAR2, LPIN1, LTBR, MAP7, MAPK6,
MARCKS, MCAM, MFAP5, MLH1, MLLT11, MOCOS, NCAM1, NDFIP1, NDRG1, NEFH, NELL2, NES, NLGN1, NLGN4X, NPDC1, NPTX2, NRCAM, NRN1, NUDT9, NUSAP1, OBSL1, ODC1, OSBPL10, PAK1, PCSK1,
PDZK1IP1, PEG3, PGC, PHACTR2, PIEZO2, PKN1, PLPP1, PODXL, POLG2, POLR2I, PRKACB, PRKDC, PRUNE2, PSMD14, PSME4, PTGIS, QPCT, RAPGEF2, RBM3, RBM34, REG1A, RELB, RETREG1, RFXANK, RGS5,
RHOB, RHOBTB1, RIMS3, RIOK3, RNF103, ROBO1, RPRD1A, RRM2, RTN4, S100A7, S100P, SALL1, SCG5, SCRG1, SDC2, SELENOP, SELENOT, SEMA3B, SERPINA3, SERPINB4, SERPINI1, SEZ6L2, SGK1, SH3GL2, SH3YL1,
SLC2A1, SLC4A4, SLC6A8, SMAP1, SORBS1, SORBS2, SOSTDC1, SPATA20, SPON2, SQLE, SST, ST6GAL1, ST6GALNAC2, STC1, STK38L, STMN2, SUMO3, TARBP1, TCF4, TCTA, TFF1, TGFA, TGFBI, THBS4, TM4SF1,
TMEM131, TMEM14A, TMEM204, TMEM47, TMEM87A, TNFAIP3, TPH1, TPI1, TRAF5, TRIB2, TRIB3, TRIM22, TSPAN1, TUBB2A, TXNDC9, UCP2, VLDLR, VOPP1, WIF1, WSB2, YBX3, YWHAH, ZEB1, ZIC1
